Organism: Homo sapiens
Source: Harmonizome dataset LINCS L1000 CMAP Signatures of Differentially Expressed Genes for Small Molecules
Set type: small molecule perturbation
Association: gene-small molecule associations by differential expression of gene following small molecule perturbation
Measurement: gene expression by L1000 assay

Increased expression (117):
GSDME, PHLDA2, TUBB6, TWF2, SAT1, MICALL1, OBSL1, CCN1, MAFF, PROCR, FOSL1, SQSTM1, TIGAR, GABRP, STOM, SLC67A1, 1060P11.3, DEGS1, NNMT, ARG2, SF3B1, RBPMS, BAX, MVP, CST3,
GADD45A, FABP4, SMAD3, MT1M, CTSL, TPP1, ABHD4, C1orf116, BASP1, DDX17, PROM1, AKAP8L, MT1G, LAMC2, ID2, MT1X, SVIL, LGALS1, WNK1, ARL6IP5, IL6ST, SPATA20, SERPINA3, PDZK1IP1, EMC7,
CCND2, ADGRG1, SMARCA2, DDIT4, PRNP, TGM2, MLF2, GRN, AMIGO2, YBX3, MMP7, BTG2, IER3, TRIM22, BAG3, MDM2, MAPK13, KCNMA1, DUSP14, QPCT, COL4A5, RPS27L, INPP1, ZMAT3, ANPEP,
DDB2, TBX3, CYP1A1, PALLD, HIPK1, PEG3, NUPR1, MT1F, CDKN1A, CLEC2B, RPS6KA1, MLPH, SFN, NOSIP, CXCL13, TM4SF1, SRPX, TP53I3, MCL1, SFXN3, TMPRSS2, ZBTB38, FDXR, RBKS, SCPEP1,
NEU1, BCL6, SERPINE1, TNFRSF10B, RND3, SESN1, LRP10, MICAL1, DUSP1, CD9, GSN, M6PR, ACBD3, LAMA3, TGFBI, LAMP1, SLC2A5

Decreased expression (95):
ABCC4, ADD3, ANK3, AQP1, ASPM, ASS1, AUTS2, BIRC5, CA2, CALB1, CCNA2, CCNE1, CD36, CDC6, CDCA4, CDK1, CDKN3, CHEK2, CKS1B, CMAHP, CSE1L, CXCL12, CXCL8, CYCS, DCK,
DDC, DICER1, DLGAP5, DMTF1, DSCC1, DTL, ELN, EXO1, FEN1, FRZB, GALNT3, GBP1, GGH, GINS1, GINS2, GRWD1, HBB, HMGB2, HPRT1, IDH2, IFI44L, IFITM1, IGF2BP3, IGL, IMPA2,
ITGBL1, KIF15, KNG1, MAD2L1, MATN2, MCAM, MELK, MUC16, NAMPT, NEFM, NOTCH3, NR1H2, NR2F2, NREP, PBK, PCLAF, PLEKHJ1, PLEKHM1, POLE2, PPIF, PRC1, PRIM1, PXMP2, RELN, RFC3,
RFC4, RRM2, SKP2, SLBP, SLC75A1, SMAD1, SORL1, SPP1, TACC3, TCTN1, TENT4A, TEX30, TFRC, THY1, TMPO, TOP2A, TRIP13, UBE2C, VCAM1, ZWINT

Gene set: BRD-K54256913_MK-1775_HEPG2_24_h_3.33_um
